Organism: Homo sapiens
Source: Enrichr library RNAseq Automatic GEO Signatures Human
Set type: genes differentially expressed between conditions of a GEO RNA-seq study

Up-regulated or higher (250):
ACTG2, ADAMTS7, ADD1, ADGRA2, AKR7A2, AKT2, AMPH, ANKRD13B, ANPEP, ANXA11, ARHGEF4, ARHGEF40, ARSI, ATN1, B3GNT9, B4GALT2, BAALC, BACC1, BAHCC1, BASP1, BCL3, BGN, BLOC1S3, BRD3, BTBD2,
C1QL1, C1R, C8orf82, CACFD1, CACNA1A, CACNB3, CAPG, CAPNS1, CARM1, CAVIN3, CCDC8, CDC42EP4, CDK16, CHMP6, CLIP2, CNTNAP3B, COL1A1, COL1A2, COL6A2, COPS7A, CRAT, CREB3L1, CTBP1, CTDSP1, CTTNBP2,
DBNL, DNM1, DOK5, DPYSL3, DVL2, EBF4, EHD2, EMD, EMILIN1, ENPP2, EPHB4, EPN1, EVL, FAM110B, FAM20C, FAM3A, FBLN1, FBXL7, FBXO17, FBXO31, FGD1, FHL3, FIBCD1, FIBP, FMNL1,
FNDC10, GABRB1, GALK1, GALNS, GLI1, GLI3, GLIS1, GNA12, GPC5, GUCD1, HCFC1R1, HECTD3, HOXC6, HPCAL1, HSD17B1, HSD3B7, HSPB1, HSPB6, HTRA1, IDH2, IGFBP6, IKBKG, ILK, IRS1, ITGB1P1,
JMJD8, JOSD2, KANK2, KANSL3, KCNMA1, KCTD2, KIF3C, LAMA4, LGALS1, LLGL1, LMNA, LRP3, LSAMP, LTBP4, MAB21L2, MAPK7, MARVELD1, MCRIP1, MDGA1, MEGF6, MLLT1, MTSS2, MVB12A, MYC, MYO1C,
MYPOP, NAB2, NDUFAF3, NFIC, NFIX, NME4, NPRL3, NR2F1, NR2F2, NRP1, NRP2, NRSN2, NT5DC2, OBSL1, OSBPL5, P3H3, PCDHGA10, PCDHGB7, PCDHGC3, PCIF1, PCOLCE, PDE7B, PELI3, PEX10, PFKL,
PGLS, PHETA2, PHF1, PHLDA1, PIGT, PIP5K1C, PKDCC, PLEKHH3, PLPP3, PMM1, POSTN, PPDPF, PPM1M, PPP1R9B, PTGER2, PTMS, PTOV1, PTPA, PYGO2, RAB11B, RAB1B, RALBP1, RANBP3, RARG, RBM23,
RBPMS, RCN3, RFX1, RIN1, RIN3, RING1, RNPEPL1, ROR2, RTL8B, RTL8C, RUSC1, RXRA, SAP30L, SCN1B, SEPTIN1, SEPTIN9, SERPINH1P1, SH3BGRL3, SHARPIN, SHISAL1, SHKBP1, SIGIRR, SIM2, SIPA1, SIRT2,
SIX5, SLC25A1, SLC2A4RG, SLCO3A1, SNX21, SOD3, SORBS3, SORCS2, SPON2, SSBP4, STK11, STX10, STX5, SULF1, TAB1, TAF10, TAF6, TGFB1I1, THAP11, THRA, TINF2, TLE1, TLE5, TMEM158, TMEM200B,
TMEM51, TMEM54, TNC, TNFRSF11B, TNFSF12, TNRC18, TRIM26, TRIOBP, TWIST1, URM1, VEGFB, VPS16, WDR13, WDR81, ZBTB4, ZFP36L2, ZFPM1, ZMYND8, ZNF358, ZNF414, ZNF503, ZNF580, ZNF687, ZNF688, ZNF775

Down-regulated or lower (250):
ABCB1, ABCE1, ABHD13, ACSL4, ADAMTS5, ADGRL4, AMD1, ANKRD1, ANTXR1, AP1AR, AP1S3, AP4E1, ARHGAP29, ARHGEF28, ARL5B, ARRDC4, ATAD1, ATF6, ATP2C1, ATP6V0A1, ATP6V1C1, BIRC3, BLZF1, BPNT1, C10orf88,
C1GALT1, C5orf22, CCDC126, CCDC47, CCDC81, CCND2, CCT8, CD2AP, CDC42SE2, CDC50A, CEPT1, CERS5, CLDN1, CMPK1, CNIH1, CTSC, CXADR, CYCS, CYRIB, DDX3X, DDX52, DHX36, DIMT1, DIS3, DNAJB14,
DNAJC24, DYNC1LI1, E2F5, EAF1, EBF3, EDIL3, EDN1, EIF2A, EIF2S1, EIF3M, EIF5A2, ELAPOR2, ELL2, ELOVL4, EMC7, ENC1, ERGIC2, ERO1B, ETF1, EXOC8, FAM177A1, FAM199X, FAM216A, FAM3C, FEM1C,
FKBP14, FUCA2, GCNT2, GFM1, GLRB, GOPC, GPC4, GPR155, GRK3, GTPBP4, GXYLT1, HS2ST1, HSPA13, IFNGR1, IGF2, IKBIP, IL13RA1, IL7R, IMPA1, INTS13, JKAMP, KIF3A, KLF5, KLHL8, L2HGDH,
LARP4, LCE2A, LEPROTL1, LGR4, LIG4, LIMCH1, LIN7C, LPCAT2, LRPPRC, LTN1, MAGT1, MAN2A1, MARCHF7, MED17, MFAP5, MIGA1, MMGT1, MOB1B, MOB4, MRPL42, MRS2, MT-ND2, MTREX, NAA25, NABP1,
NAMPT, NAPG, NDFIP1, NDFIP2, NEDD4, NEGR1, NIFK, NMD3, NOC3L, NRG1, NUS1, ODR4, OPA1, ORC4, OSTM1, OXSR1, P2RX5, PACC1, PAWR, PCNX4, PGGT1B, PGM2, PHKA1, PKN2, PLAA,
PLOD2, PM20D2, PMAIP1, POC1B, POLR3G, PPAT, PPP1R15B, PPP2R2A, PPP6C, PRELID3B, PRPS1, PSMD12, PSME4, PSTPIP2, RAB11FIP2, RAB21, RABGGTB, RANBP6, RAPGEF2, RBM24, RBMS2, RC3H2, RFK, RO60, RP2,
RPAIN, RRN3, RRP15, RSL1D1, SEL1L, SELENOI, SEMA6A, SERINC3, SGPP1, SH3BGRL2, SINHCAF, SLC16A1, SLC16A6, SLC25A32, SLC30A6, SLC35A3, SLC35F2, SLC71A1, SLC7A2, SMIM13, SNAPC3, SOCS4, SORT1, SPCS2, SPCS3,
SPPL2A, SSR3, SUCO, SUPV3L1, SUSD5, TAF13, TAF1D, TDG, TES, TFAM, TM9SF3, TMED5, TMED7, TMEM123, TMEM170A, TMEM178B, TMEM192, TMEM33, TMEM38B, TMEM68, TMEM87B, TMOD3, TMTC3, TMX1, TMX3,
TNFRSF10D, TNFSF4, TOMM20, TSPAN13, TVP23B, UBE2K, UBE2V2, UBL3, UBR3, UHMK1, ULBP1, USP15, UTP15, VKORC1L1, WDR12, WDR43, WDR75, YIPF6, ZDHHC20, ZDHHC21, ZMPSTE24, ZNF146, ZNF195, ZNF699, ZNF804A

Set: Merkel Polyomavirus Pro-Glycolytic Perturbations GSE79968 1
Study: GSE79968
